# FGF1

Organism: Homo sapiens
Source: PTMsigDB
Category: sites that change under a treatment, curated by PhosphoSitePlus

Proteins with sites that go up (6):
- AKT1 (AKT serine/threonine kinase 1): S473 up; PMID 16682955, 18936167, 23405013
- FGFR1 (fibroblast growth factor receptor 1): Y653 up; Y654 up; S777 up; PMID 8622701, 20388777, 23405013, 24141780
- MAPK1 (mitogen-activated protein kinase 1): T185 up; Y187 up; PMID 16682955, 11922392, 17289590, 20471474, 20388777, 23405013
- MAPK3 (mitogen-activated protein kinase 3): T202 up; Y204 up; PMID 16682955, 11922392, 17289590, 20154271, 20471474, 20388777 and 1 more
- SHC1 (SHC adaptor protein 1): Y427 up; PMID 16682955, 19901323
- STAT3 (signal transducer and activator of transcription 3): S727 up; PMID 11922392, 20388777
